Organism: Homo sapiens
Source: Enrichr library LINCS L1000 Chem Pert
Set type: genes differentially expressed after treatment with a drug or compound
Resource: https://clue.io/

Up-regulated or higher (110):
- ABHD4 (abhydrolase domain containing 4, N-acyl phospholipase B)
- ACKR3 (atypical chemokine receptor 3)
- AHNAK (AHNAK nucleoprotein)
- AKR1C1 (aldo-keto reductase family 1 member C1)
- AKR1C2 (aldo-keto reductase family 1 member C2)
- ALDH3B1 (aldehyde dehydrogenase 3 family member B1)
- AMOTL2 (angiomotin like 2)
- ANXA4 (annexin A4)
- AOC1 (amine oxidase copper containing 1)
- ASS1 (argininosuccinate synthase 1)
- ATF3 (activating transcription factor 3)
- ATP2B4 (ATPase plasma membrane Ca2+ transporting 4)
- BID (BH3 interacting domain death agonist)
- BTG1 (BTG anti-proliferation factor 1)
- CA12 (carbonic anhydrase 12)
- CARMIL1 (capping protein regulator and myosin 1 linker 1)
- CAT (catalase)
- CBLB (Cbl proto-oncogene B)
- CCNG2 (cyclin G2)
- CES1 (carboxylesterase 1)
- CFB (complement factor B)
- CKB (creatine kinase B)
- CLU (clusterin)
- COL1A1 (collagen type I alpha 1 chain)
- COL4A1 (collagen type IV alpha 1 chain)
- COL9A2 (collagen type IX alpha 2 chain)
- CRYAB (crystallin alpha B)
- CYFIP2 (cytoplasmic FMR1 interacting protein 2)
- CYP1A1 (cytochrome P450 family 1 subfamily A member 1)
- DNAJB2 (DnaJ heat shock protein family (Hsp40) member B2)
- DSP (desmoplakin)
- EFEMP1 (EGF-like fibulin extracellular matrix protein 1)
- EFNA1 (ephrin A1)
- EPS8L2 (EPS8 signaling adaptor L2)
- ERBB2 (erb-b2 receptor tyrosine kinase 2)
- FABP3 (fatty acid binding protein 3)
- FILIP1L (filamin A interacting protein 1 like)
- FNBP1 (formin binding protein 1)
- FOSL2 (FOS like 2, AP-1 transcription factor subunit)
- FSTL3 (follistatin like 3)
- FTH1 (ferritin heavy chain 1)
- GADD45B (growth arrest and DNA damage inducible beta)
- GLS (glutaminase)
- GSDMB (gasdermin B)
- GSTA1 (glutathione S-transferase alpha 1)
- HGD (homogentisate 1,2-dioxygenase)
- HLA-F (major histocompatibility complex, class I, F)
- HMGCR (3-hydroxy-3-methylglutaryl-CoA reductase)
- HMOX1 (heme oxygenase 1)
- HSD11B1 (hydroxysteroid 11-beta dehydrogenase 1)
- IDH1 (isocitrate dehydrogenase (NADP(+)) 1)
- IL32 (interleukin 32)
- IRF6 (interferon regulatory factor 6)
- KRT5 (keratin 5)
- LAMA3 (laminin subunit alpha 3)
- LY75 (lymphocyte antigen 75)
- MAOB (monoamine oxidase B)
- MAPKAPK2 (MAPK activated protein kinase 2)
- MATN2 (matrilin 2)
- MFAP3L (microfibril associated protein 3 like)
- MTSS1 (MTSS I-BAR domain containing 1)
- MVP (major vault protein)
- MYLK (myosin light chain kinase)
- NAV2 (neuron navigator 2)
- NBR1 (NBR1 autophagy cargo receptor)
- NFATC3 (nuclear factor of activated T cells 3)
- NFIL3 (nuclear factor, interleukin 3 regulated)
- NREP (neuronal regeneration related protein)
- OPTN (optineurin)
- ORAI3 (ORAI calcium release-activated calcium modulator 3)
- PALLD (palladin, cytoskeletal associated protein)
- PAN2 (poly(A) specific ribonuclease subunit PAN2)
- PBLD (phenazine biosynthesis like protein domain containing)
- PDCD4 (programmed cell death 4)
- PDGFC (platelet derived growth factor C)
- PDZK1IP1 (PDZK1 interacting protein 1)
- PIEZO1 (piezo type mechanosensitive ion channel component 1 (Er blood group))
- PIK3C2B (phosphatidylinositol-4-phosphate 3-kinase catalytic subunit type 2 beta)
- PLCB4 (phospholipase C beta 4)
- PLXNB2 (plexin B2)
- PNRC1 (proline rich nuclear receptor coactivator 1)
- PSMB8 (proteasome 20S subunit beta 8)
- PXDN (peroxidasin)
- RAB11FIP1 (RAB11 family interacting protein 1)
- RETREG1 (reticulophagy regulator 1)
- S100A10 (S100 calcium binding protein A10)
- SCPEP1 (serine carboxypeptidase 1)
- SERPINE1 (serpin family E member 1)
- SFN (stratifin)
- SH3BP5 (SH3 domain binding protein 5)
- SIK1 (salt inducible kinase 1)
- SLC3A1 (solute carrier family 3 member 1)
- SOD2 (superoxide dismutase 2)
- SOX4 (SRY-box transcription factor 4)
- SPOCK2 (SPARC (osteonectin), cwcv and kazal like domains proteoglycan 2)
- STK26 (serine/threonine kinase 26)
- SYNGR3 (synaptogyrin 3)
- SYNPO (synaptopodin)
- TAGLN2 (transgelin 2)
- TAP1 (transporter 1, ATP binding cassette subfamily B member)
- TBXA2R (thromboxane A2 receptor)
- TMEM176B (transmembrane protein 176B)
- TNIP1 (TNFAIP3 interacting protein 1)
- TNS1 (tensin 1)
- TPM2 (tropomyosin 2)
- TRAM2 (translocation associated membrane protein 2)
- TRIM29 (tripartite motif containing 29)
- TSKU (tsukushi, small leucine rich proteoglycan)
- VAMP8 (vesicle associated membrane protein 8)
- YPEL5 (yippee like 5)

Down-regulated or lower (95):
ARHGDIB, ARL4C, ATAD2, BOP1, BRCA1, C5, CCL2, CCND1, CD48, CDC6, CDK1, CHEK1, CLGN, COL13A1, CXCL8, DBF4, DKK1, DSCC1, DTL, DUSP4, DUSP6, ECT2, EDNRB, ELK3, EPHA2,
ETV1, ETV5, EXO1, FOSL1, GINS2, HMGA2, ID1, IER3, IGF2BP3, ITGB5, KIF18B, LMO3, MAD2L1, MALL, MCM10, MCM3, MGP, NAV3, NCAPG, NR2F1, NRN1, NTS, ORC6, PAEP, PCSK1,
PFKFB3, PHGDH, PHLDA1, PHLDA2, PIH1D1, PITPNC1, PKIA, PLAT, PLK1, POLE2, PRIM1, PRKCH, PRSS2, PRSS3, PTPN12, RAP1GAP, RFC2, RFC3, RGS4, RGS5, RRM2, SFRP1, SHCBP1, SLC35F2, SNAP25,
SOX9, SPARCL1, SPC25, SPON1, SPRY2, SPRY4, SQOR, ST3GAL5, ST3GAL6, STEAP1, SUV39H1, TESC, TFPI2, TMEM158, TMEM97, TNFRSF21, TRIB2, TSPAN5, UPP1, YKT6

Gene set: LJP008 A549 24H-PD-0325901-0.37
